Gene list: CPC006 A673 6H-pp-110-22.2
Species: Homo sapiens
Database: Enrichr library LINCS L1000 Chem Pert
Set type: genes differentially expressed after treatment with a drug or compound
Resource: https://clue.io/

Up-regulated or higher (71):
- CA14 (carbonic anhydrase 14)
- DPM2 (dolichyl-phosphate mannosyltransferase subunit 2, regulatory)
- ACO2 (aconitase 2)
- GPC4 (glypican 4)
- GTF2H3 (general transcription factor IIH subunit 3)
- COCH (cochlin)
- NRXN2 (neurexin 2)
- IDH1 (isocitrate dehydrogenase (NADP(+)) 1)
- HS2ST1 (heparan sulfate 2-O-sulfotransferase 1)
- CFH (complement factor H)
- CPA2 (carboxypeptidase A2)
- GJD2 (gap junction protein delta 2)
- RMC1 (regulator of MON1-CCZ1)
- TRIM13 (tripartite motif containing 13)
- CEP76 (centrosomal protein 76)
- EHD2 (EH domain containing 2)
- CDHR1 (cadherin related family member 1)
- C1orf35 (chromosome 1 open reading frame 35)
- TP53 (tumor protein p53)
- CTSE (cathepsin E)
- ERLIN1 (ER lipid raft associated 1)
- CBLL1 (Cbl proto-oncogene like 1)
- IDUA (alpha-L-iduronidase)
- BLOC1S1 (biogenesis of lysosomal organelles complex 1 subunit 1)
- KIAA0753 (KIAA0753)
- PYGL (glycogen phosphorylase L)
- WIPI1 (WD repeat domain, phosphoinositide interacting 1)
- DHX38 (DEAH-box helicase 38)
- DPM3 (dolichyl-phosphate mannosyltransferase subunit 3, regulatory)
- NUCB2 (nucleobindin 2)
- DACT1 (dishevelled binding antagonist of beta catenin 1)
- IGFALS (insulin like growth factor binding protein acid labile subunit)
- DHX9 (DExH-box helicase 9)
- NR1H2 (nuclear receptor subfamily 1 group H member 2)
- ARFGEF1 (ARF guanine nucleotide exchange factor 1)
- BMAL1 (basic helix-loop-helix ARNT like 1)
- NTRK1 (neurotrophic receptor tyrosine kinase 1)
- PPP2R5D (protein phosphatase 2 regulatory subunit B'delta)
- ATF5 (activating transcription factor 5)
- DDB1 (damage specific DNA binding protein 1)
- APRT (adenine phosphoribosyltransferase)
- DMWD (DM1 locus, WD repeat containing)
- BMP10 (bone morphogenetic protein 10)
- ANAPC5 (anaphase promoting complex subunit 5)
- PRR14 (proline rich 14)
- BEX4 (brain expressed X-linked 4)
- CCNA2 (cyclin A2)
- LOC100508797
- ERG28 (ergosterol biosynthesis 28 homolog)
- HK1 (hexokinase 1)
- CLIC4 (CLIC family member 4)
- ACAA2 (acetyl-CoA acyltransferase 2)
- GPER1 (G protein-coupled estrogen receptor 1)
- IMPDH1 (inosine monophosphate dehydrogenase 1)
- RELB (RELB proto-oncogene, NF-kB subunit)
- SYNRG (synergin gamma)
- ULK2 (unc-51 like autophagy activating kinase 2)
- FEZ2 (fasciculation and elongation protein zeta 2)
- VCAM1 (vascular cell adhesion molecule 1)
- EPOR (erythropoietin receptor)
- C2CD5 (C2 calcium dependent domain containing 5)
- ANK1 (ankyrin 1)
- ANKRD27 (ankyrin repeat domain 27)
- CPN2 (carboxypeptidase N subunit 2)
- EPB41L1 (erythrocyte membrane protein band 4.1 like 1)
- HESX1 (HESX homeobox 1)
- CYP51A1 (cytochrome P450 family 51 subfamily A member 1)
- CORO1A (coronin 1A)
- CYP4F2 (cytochrome P450 family 4 subfamily F member 2)
- NUBP2 (NUBP iron-sulfur cluster assembly factor 2, cytosolic)
- PRPF4 (pre-mRNA splicing tri-snRNP complex factor PRPF4)

Down-regulated or lower (94):
- HEMK1 (HemK methyltransferase 1, mitochondrial release factors N(5)-glutamine)
- IGHM (immunoglobulin heavy constant mu)
- CACNB1 (calcium voltage-gated channel auxiliary subunit beta 1)
- ZSWIM1 (zinc finger SWIM-type containing 1)
- CYP3A43 (cytochrome P450 family 3 subfamily A member 43)
- HHEX (hematopoietically expressed homeobox)
- CACNA1I (calcium voltage-gated channel subunit alpha1 I)
- LPGAT1 (lysophosphatidylglycerol acyltransferase 1)
- NREP (neuronal regeneration related protein)
- SEC22B (SEC22 homolog B, vesicle trafficking protein)
- ITGA8 (integrin subunit alpha 8)
- ATP5MJ (ATP synthase membrane subunit j)
- DHRS2 (dehydrogenase/reductase 2)
- TNIP1 (TNFAIP3 interacting protein 1)
- PSMC6 (proteasome 26S subunit, ATPase 6)
- DPP6 (dipeptidyl peptidase like 6)
- FLNB (filamin B)
- ALX3 (ALX homeobox 3)
- DDX10 (DEAD-box helicase 10)
- EML3 (EMAP like 3)
- CUL9 (cullin 9)
- CDKN2A (cyclin dependent kinase inhibitor 2A)
- GTF2E2 (general transcription factor IIE subunit 2)
- SUB1 (SUB1 regulator of transcription)
- TRMT5 (tRNA methyltransferase 5)
- APOA1 (apolipoprotein A1)
- NPBWR2 (neuropeptides B and W receptor 2)
- CARMIL1 (capping protein regulator and myosin 1 linker 1)
- AIP (AHR interacting HSP90 co-chaperone)
- CDK17 (cyclin dependent kinase 17)
- CALM1 (calmodulin 1)
- GTF3C2 (general transcription factor IIIC subunit 2)
- ANGPTL2 (angiopoietin like 2)
- KLHL21 (kelch like family member 21)
- ZNF443 (zinc finger protein 443)
- PHGDH (phosphoglycerate dehydrogenase)
- ENPP1 (ectonucleotide pyrophosphatase/phosphodiesterase 1)
- FNBP1 (formin binding protein 1)
- GBP1 (guanylate binding protein 1)
- PMP22 (peripheral myelin protein 22)
- ATP5F1D (ATP synthase F1 subunit delta)
- DTNB (dystrobrevin beta)
- ARID5B (AT-rich interaction domain 5B)
- CA4 (carbonic anhydrase 4)
- HADHA (hydroxyacyl-CoA dehydrogenase trifunctional multienzyme complex subunit alpha)
- GRM1 (glutamate metabotropic receptor 1)
- CDC40 (cell division cycle 40)
- HFE (homeostatic iron regulator)
- CDC14B (cell division cycle 14B)
- TMEM230 (transmembrane protein 230)
- CYLD (CYLD lysine 63 deubiquitinase)
- APMAP (adipocyte plasma membrane associated protein)
- LRP10 (LDL receptor related protein 10)
- HLA-DRA (major histocompatibility complex, class II, DR alpha)
- ALOX5 (arachidonate 5-lipoxygenase)
- RXYLT1 (ribitol xylosyltransferase 1)
- GTSE1 (G2 and S-phase expressed 1)
- PSMG1 (proteasome assembly chaperone 1)
- DICER1 (dicer 1, ribonuclease III)
- ELN (elastin)
- PVRIG (PVR related immunoglobulin domain containing)
- ZSCAN18 (zinc finger and SCAN domain containing 18)
- GRM2 (glutamate metabotropic receptor 2)
- ITGB2 (integrin subunit beta 2)
- EPS8 (EGFR pathway substrate 8, signaling adaptor)
- ZFAND5 (zinc finger AN1-type containing 5)
- PTPN13 (protein tyrosine phosphatase non-receptor type 13)
- MRPL19 (mitochondrial ribosomal protein L19)
- HSPH1 (heat shock protein family H (Hsp110) member 1)
- GART (phosphoribosylglycinamide formyltransferase, phosphoribosylglycinamide synthetase, phosphoribosylaminoimidazole synthetase)
- PPID (peptidylprolyl isomerase D)
- MELK (maternal embryonic leucine zipper kinase)
- CENPC (centromere protein C)
- ATP5F1C (ATP synthase F1 subunit gamma)
- ZSCAN2 (zinc finger and SCAN domain containing 2)
- COL8A1 (collagen type VIII alpha 1 chain)
- HADHB (hydroxyacyl-CoA dehydrogenase trifunctional multienzyme complex subunit beta)
- ALMS1 (ALMS1 centrosome and basal body associated protein)
- CPT1A (carnitine palmitoyltransferase 1A)
- DOC2B (double C2 domain beta)
- APOE (apolipoprotein E)
- HDAC6 (histone deacetylase 6)
- RETREG2 (reticulophagy regulator family member 2)
- APOO (apolipoprotein O)
- PLPP1 (phospholipid phosphatase 1)
- NQO2 (N-ribosyldihydronicotinamide:quinone dehydrogenase 2)
- BATF (basic leucine zipper ATF-like transcription factor)
- SH3BP5 (SH3 domain binding protein 5)
- PLCB3 (phospholipase C beta 3)
- ZNF586 (zinc finger protein 586)
- BRD3OS (BRD3 opposite strand)
- BAHD1 (bromo adjacent homology domain containing 1)
- IGF2R (insulin like growth factor 2 receptor)
- BSPRY (B-box and SPRY domain containing)
